CPD003 MCF7 6H-topotecan hcl-10.0
Homo sapiens, Enrichr library LINCS L1000 Chem Pert

Set type: genes differentially expressed after treatment with a drug or compound
Resource: https://clue.io/

Up-regulated or higher (86):
ACAA2 ACKR1 ACOX1 ACVR1B ADRA2A ANGPT2 ANK1 ANXA2P1 AP2S1 APOE ARHGAP19 ARHGAP22 ATF5 ATP1A1 ATP6V0A1 ATRAID ATXN2L BCL6 CAT CDC23 CDC42BPA CLCNKB CLOCK CNOT1 COCH
COPZ1 COX7C CPA2 CPSF7 CYB5B CYP1A2 DHX38 DLEC1 DPT EGLN1 EPS8L2 FERMT2 FGFR3 FRMPD4 G3BP1 GJD2 GTF3C2 GYG2 HBB HMOX1 IGFALS IKBKB IL12A IL15 IMPG1
ITCH ITGA2 ITGA2B KCNJ3 KCNK15 KRIT1 KRT84 LAMA2 LHCGR LIG3 LRBA LYN MAP4K5 MAPKBP1 NOX1 NTRK2 PAK4 PDE4DIP PNOC PPP1R9A PPP2R5D PRKCI PTMA PTPRF PYGL
RETSAT TAF4 TEAD3 TEX10 TGFBR2 TGM2 TM9SF2 TP53AIP1 VIPAS39 XBP1 XK

Down-regulated or lower (73):
ACTL8, AKIRIN2-AS1, ALDOC, APRT, ART3, ASAH1, ATP2C1, AURKB, BAD, BECN1, BHMT, CBFB, CBL, CD3G, CD4, CD47, CDC25B, CIAO3, CLCC1, CNTNAP2, CYLD, DAXX, DNAJA3, DTNB, DVL2,
EML3, FKBP4, GPR161, GZMB, HEG1, HPRT1, HROB, ICAM1, IGFBP1, IQGAP1, JADE2, KLHL21, MAPKAPK5-AS1, MISP, NNT, NUSAP1, OSGIN1, PHGDH, PIK3R4, PLSCR2, PLXDC1, PLXNA1, QTMAN, RAB3GAP1, RBPJ,
RFPL2, RFX1, RNASEH2A, RPA1, RPL18, SIKE1, SLC29A1, SLC38A7, SLC3A2, SOD2, SOX11, SPEN, SPINK2, SRGN, SSTR3, STAT5B, TXNRD1, USP14, VGLL4, ZSCAN12, ZSCAN16, ZYX, ZZEF1
